Organism: Homo sapiens
Source: Harmonizome dataset NIBR DRUG-seq U2OS MoA Box Gene Expression Profiles
Set type: drug perturbation
Association: gene-drug perturbation associations by differential expression of gene following drug perturbation
Measurement: gene expression by RNA-seq

Increased expression (13):
- RPLP2 (ribosomal protein lateral stalk subunit P2)
- RPA3 (replication protein A3)
- FAU (FAU ubiquitin like and ribosomal protein S30 fusion)
- UQCC2 (ubiquinol-cytochrome c reductase complex assembly factor 2)
- COX7C (cytochrome c oxidase subunit 7C)
- RPS29 (ribosomal protein S29)
- NDUFS5 (NADH:ubiquinone oxidoreductase subunit S5)
- BOLA2B (bolA family member 2B)
- COX5B (cytochrome c oxidase subunit 5B)
- RPS15A (ribosomal protein S15a)
- C19orf33 (chromosome 19 open reading frame 33)
- APRT (adenine phosphoribosyltransferase)
- RPS27A (ribosomal protein S27a)

Decreased expression (12):
- RPL7L1 (ribosomal protein L7 like 1)
- LASP1 (LIM and SH3 protein 1)
- SLC52A2 (solute carrier family 52 member 2)
- RRP7A (ribosomal RNA processing 7 homolog A)
- CLSTN3 (calsyntenin 3)
- HDGFL2 (HDGF like 2)
- TMEM250 (transmembrane protein 250)
- FLNC (filamin C)
- TELO2 (telomere maintenance 2)
- DNAJC5 (DnaJ heat shock protein family (Hsp40) member C5)
- CIAPIN1 (cytokine induced apoptosis inhibitor 1)
- EIF3B (eukaryotic translation initiation factor 3 subunit B)

Gene list: CB-83-ZW70_1uM
Dose=1uM, Bumetanide, Inhibits the sodium-potassium ATPase pump targeting CA4, CA5A, GPR35, SLC12A1, SLC12A2, SLC12A4, CA5B, SLC12A5 (Novartis, 2471)
Link: https://pubchem.ncbi.nlm.nih.gov/compound/2471
